Gene set: piribedil-3512
Species: Homo sapiens
Database: Harmonizome dataset CMAP Signatures of Differentially Expressed Genes for Small Molecules
Set type: small molecule perturbation
Association: gene-small molecule associations by differential expression of gene following small molecule perturbation
Measurement: gene expression by microarray

Increased expression (97):
OR3A3, PLCH1, PLIN2, CES3, ADAM19, VPS13A, PPP1R14D, N4BP1, MYCNOS, AP4S1, CCR2, SMR3A, RAB11B, H2BC15, RUNX1T1, RPS3A, LRRC8B, CDON, EXPH5, TIAM2, SOSTDC1, CCRL2, LMTK1, KHSRP, CDK19,
CDC42, SH3PXD2A, OLFML2B, TRPC3, ARHGAP1, ARNT, GPR22, DUSP6, THPO, PHLDA1, A4GALT, ATAT1, BTBD8, DOP1B, CFHR4, THBS4, ENTPD4, RGS12, TAF4B, TGM2, GPM6B, STRN3, NRF1, STAT5A, UGT2B15,
ST6GAL1, CDKN1C, MIOS, SKIL, LRCH4, BMP15, SLC24A1, DMWD, AFDN, TRPV4, CACNA1D, ZER1, CCDC57, ZSWIM1, RGS14, PCDHGA10, HGD, SERGEF, SEMA7A, MAPK8IP3, ANP32A-IT1, FAM131A, PLCD1, MARK1, FBXO2,
TRAK1, SEMA6C, GNG4, CLIC5, CFAP410, PDE6B, GRM8, ATF6B, LYVE1, GABRR2, UBQLN4, DOCK5, SVEP1, WSCD1, MTSS2, ARHGEF17, TSNAXIP1, SUZ12P1, SLC35D1, SBNO1, LIMK2, GREB1

Decreased expression (97):
MORC4, CLK1, SP1, TAOK1, SLC44A1, BAK1, COQ4, LRIG1, IRF1, PCSK7, HLA-DRB1, ZNF532, RPGRIP1L, GABRB2, USB1, GSTCD, LARP6, DEAF1, STAG3L4, PGP, GBP2, CHKB, ABI3BP, IL17RA, DCUN1D2,
CHST8, LHX6, NOL12, TNK1, SNAPC2, TRAIP, SCMH1, ABHD14A, GID4, SKI, TMEM62, RNF121, PTCD2, SMARCAL1, MBIP, APBB3, BTBD7, ADAM15, SUV39H1, PLD3, TOM1, KMT5A, LIN7B, MAD1L1, REM1,
LRP5L, MCOLN3, FBXL6, MYL5, PRSS22, MFHAS1, PTPRU, FAM86B1, ATF3, DDX54, STX5, BTF3P12, SPAG4, MGC12488, ZNF37BP, RFTN1, CYP1A1, RNF216, RASA2, NBEAL2, PDLIM2, PLEKHG6, PTPN13, ECSIT, EFHD2,
ITGA3, AHDC1, ANKZF1, TENT5C, HSD17B1, PHF21A, TMSB15A, GPX2, ARRB2, BTBD2, GCNT1, MFAP2, GALK1, RUSC2, EFNA4, ITGA5, AP1G2, SLC16A2, RPH3AL, PTDSS2, CAPG, LINC00115
